Set: BRD-K59317601_INK-128_PC3_24_h_0.04_um
Species: Homo sapiens
Database: Harmonizome dataset LINCS L1000 CMAP Signatures of Differentially Expressed Genes for Small Molecules
Set type: small molecule perturbation
Association: gene-small molecule associations by differential expression of gene following small molecule perturbation
Measurement: gene expression by L1000 assay

Increased expression (78):
1060P11.3, ABCC3, ADAMDEC1, AHR, AIM2, ALCAM, AREG, ATF3, CCN1, CCN2, CD9, CDH11, CEACAM6, CEBPZ, CHIC2, CXCL13, DIPK1A, DUOX2, EFEMP1, ELL2, EMP1, EPB41L4B, EPHB2, FBLN1, FCGBP,
FEZ2, FUCA1, FZD7, GADD45B, GPRC5A, GPX1, GRN, GSN, H1-0, HSP90B1, IDS, IGF2BP2, IGHD, IGHM, IGKV1-5, IGKV4-1, IGLV2-23, IRS1, IRS2, ITGA6, ITGB5, JAG1, JCHAIN, KYNU, LDOC1,
LXN, MAFF, MET, MINDY1, MTA1, OLFM4, P4HTM, PDGFD, PEX11A, PGGHG, PLA2G7, PLAU, PRSS23, PTN, RAB13, RAPGEF2, RBM47, REG3A, SELENOP, SEMA3C, SIK1, STAB1, TBX3, THBS1, TIMP3,
TPP1, TRIM2, TXNIP

Decreased expression (59):
- TYMS (thymidylate synthetase)
- CBR1 (carbonyl reductase 1)
- PHGDH (phosphoglycerate dehydrogenase)
- SCRG1 (stimulator of chondrogenesis 1)
- PUF60 (poly(U) binding splicing factor 60)
- PLOD2 (procollagen-lysine,2-oxoglutarate 5-dioxygenase 2)
- SFN (stratifin)
- CHEK2 (checkpoint kinase 2)
- PROM1 (prominin 1)
- PGK1 (phosphoglycerate kinase 1)
- BEX1 (brain expressed X-linked 1)
- CCNE2 (cyclin E2)
- CCND1 (cyclin D1)
- ANXA6 (annexin A6)
- VBP1 (VHL binding protein 1)
- PCNA (proliferating cell nuclear antigen)
- FEN1 (flap structure-specific endonuclease 1)
- GPI (glucose-6-phosphate isomerase)
- AP1S2 (adaptor related protein complex 1 subunit sigma 2)
- PTPRN2 (protein tyrosine phosphatase receptor type N2)
- COTL1 (coactosin like F-actin binding protein 1)
- RFC2 (replication factor C subunit 2)
- PCLAF (PCNA clamp associated factor)
- MAGEA12 (MAGE family member A12)
- GRIA2 (glutamate ionotropic receptor AMPA type subunit 2)
- CX3CR1 (C-X3-C motif chemokine receptor 1)
- MCM3 (minichromosome maintenance complex component 3)
- POLE2 (DNA polymerase epsilon 2, accessory subunit)
- LTF (lactotransferrin)
- PCSK1 (proprotein convertase subtilisin/kexin type 1)
- MAGEA3 (MAGE family member A3)
- BNIP3 (BCL2 interacting protein 3)
- MAGEA6 (MAGE family member A6)
- GINS2 (GINS complex subunit 2)
- STAR (steroidogenic acute regulatory protein)
- RANBP1 (RAN binding protein 1)
- GNAS (GNAS complex locus)
- PRDX2 (peroxiredoxin 2)
- DTL (denticleless E3 ubiquitin protein ligase adapter)
- PNP (purine nucleoside phosphorylase)
- ME1 (malic enzyme 1)
- FABP5 (fatty acid binding protein 5)
- DLK1 (delta like non-canonical Notch ligand 1)
- SLC7A5 (solute carrier family 7 member 5)
- MICB (MHC class I polypeptide-related sequence B)
- TSPYL5 (TSPY like 5)
- TACSTD2 (tumor associated calcium signal transducer 2)
- RBBP7 (RB binding protein 7, chromatin remodeling factor)
- TMEM97 (transmembrane protein 97)
- ENO1 (enolase 1)
- SMC1A (structural maintenance of chromosomes 1A)
- MYCBP (MYC binding protein)
- TFF3 (trefoil factor 3)
- GINS1 (GINS complex subunit 1)
- PEG3 (paternally expressed 3)
- DIRAS3 (DIRAS family GTPase 3)
- VDAC1 (voltage dependent anion channel 1)
- CDC7 (cell division cycle 7)
- MTCH2 (mitochondrial carrier 2)
